# CPD002 PC3 6H-fluocinonide-10.0

Organism: Homo sapiens
Source: Enrichr library LINCS L1000 Chem Pert
Set type: genes differentially expressed after treatment with a drug or compound
Resource: https://clue.io/

Up-regulated or higher (31):
- TANC2 (tetratricopeptide repeat, ankyrin repeat and coiled-coil containing 2)
- IGFALS (insulin like growth factor binding protein acid labile subunit)
- CHIC2 (cysteine rich hydrophobic domain 2)
- IGHM (immunoglobulin heavy constant mu)
- DTL (denticleless E3 ubiquitin protein ligase adapter)
- ALDH3A2 (aldehyde dehydrogenase 3 family member A2)
- TALDO1 (transaldolase 1)
- PTPRF (protein tyrosine phosphatase receptor type F)
- POU3F2 (POU class 3 homeobox 2)
- H2BC8 (H2B clustered histone 8)
- ZWINT (ZW10 interacting kinetochore protein)
- NRSN2 (neurensin 2)
- WASHC3 (WASH complex subunit 3)
- KAZALD1 (Kazal type serine peptidase inhibitor domain 1)
- NUDT7 (nudix hydrolase 7)
- FBLN2 (fibulin 2)
- PAK4 (p21 (RAC1) activated kinase 4)
- KLHL21 (kelch like family member 21)
- ALOX5AP (arachidonate 5-lipoxygenase activating protein)
- ISYNA1 (inositol-3-phosphate synthase 1)
- AP1S1 (adaptor related protein complex 1 subunit sigma 1)
- MIIP (migration and invasion inhibitory protein)
- COCH (cochlin)
- CLN5 (CLN5 lysosomal BMP synthase)
- TCTA (T cell leukemia translocation altered)
- NOS3 (nitric oxide synthase 3)
- DICER1 (dicer 1, ribonuclease III)
- IGF2R (insulin like growth factor 2 receptor)
- TBC1D1 (TBC1 domain family member 1)
- AHCYL2 (adenosylhomocysteinase like 2)
- AK2 (adenylate kinase 2)

Down-regulated or lower (44):
- ADAM2 (ADAM metallopeptidase domain 2)
- ANGPT2 (angiopoietin 2)
- ANK2 (ankyrin 2)
- AP1M2 (adaptor related protein complex 1 subunit mu 2)
- APMAP (adipocyte plasma membrane associated protein)
- ARFIP2 (ARF interacting protein 2)
- ATP5MG (ATP synthase membrane subunit g)
- BAHD1 (bromo adjacent homology domain containing 1)
- BAX (BCL2 associated X, apoptosis regulator)
- BCAT2 (branched chain amino acid transaminase 2)
- BECN1 (beclin 1)
- C6orf62 (chromosome 6 open reading frame 62)
- CAPRIN1 (cell cycle associated protein 1)
- CD28 (CD28 molecule)
- CDC14B (cell division cycle 14B)
- CDK10 (cyclin dependent kinase 10)
- CDT1 (chromatin licensing and DNA replication factor 1)
- CIB2 (calcium and integrin binding family member 2)
- CMAS (cytidine monophosphate N-acetylneuraminic acid synthetase)
- CORT (cortistatin)
- CREBBP (CREB binding lysine acetyltransferase)
- CREBZF (CREB/ATF bZIP transcription factor)
- CYP2C9 (cytochrome P450 family 2 subfamily C member 9)
- DNAJC2 (DnaJ heat shock protein family (Hsp40) member C2)
- DNAJC4 (DnaJ heat shock protein family (Hsp40) member C4)
- DUSP3 (dual specificity phosphatase 3)
- ECEL1 (endothelin converting enzyme like 1)
- ELL2 (elongation factor for RNA polymerase II 2)
- GET1 (guided entry of tail-anchored proteins factor 1)
- GNAT1 (G protein subunit alpha transducin 1)
- H2AC11 (H2A clustered histone 11)
- HCN2 (hyperpolarization activated cyclic nucleotide gated potassium and sodium channel 2)
- HDC (histidine decarboxylase)
- HMOX1 (heme oxygenase 1)
- HUS1 (HUS1 checkpoint clamp component)
- KCNB1 (potassium voltage-gated channel subfamily B member 1)
- LRRC15 (leucine rich repeat containing 15)
- MAMLD1 (mastermind like domain containing 1)
- MYO1F (myosin IF)
- NALF2 (NALCN channel auxiliary factor 2)
- NTRK2 (neurotrophic receptor tyrosine kinase 2)
- NUP188 (nucleoporin 188)
- PLK1 (polo like kinase 1)
- TOR1A (torsin family 1 member A)
